Organism: Homo sapiens
Source: Harmonizome dataset LINCS L1000 CMAP Chemical Perturbation Consensus Signatures
Set type: small molecule perturbation
Association: gene-small molecule associations by differential expression of gene following small molecule perturbation
Measurement: gene expression by L1000 assay

Increased expression (152):
SERTAD3, AKR1C2, AKR1C1, PDXK, SLPI, TPD52L1, NFKBIE, CD40LG, CYB5R1, RNF141, EIF4EBP1, TMBIM1, GFPT1, GNA15, ACVR1, GSTO1, YIF1A, STK17B, PEA15, HS3ST1, PRNP, LMCD1, C4BPA, TM4SF4, CR2,
MXD1, CFH, EHF, HSPA6, ZNF79, IL4, EPCAM, MANF, AZI2, HTRA2, ELF3, IL2, RGS10, DDIT4, SLC43A3, PFDN2, SLC15A2, FUT2, RAB11FIP1, PTGES, ATP7A, TMEM156, ZNRD2, WFDC2, PAPSS1,
GABRP, LAPTM4B, LAMB3, RFX3, F5, C4BPB, SLC39A4, MRPL18, PORCN, SH3BGR, DNASE1L1, SLC29A2, SNAI2, PSCA, EMP1, ADAM28, UBFD1, CSTB, ALCAM, MAVS, STK24, DKK1, POLDIP2, CCR6, AKR1C3,
SERTAD2, PRDX4, EFEMP1, CALU, TMEM40, SERPINA10, ENTPD3, NCF2, FBXO40, HLA-DMA, RIOX2, ULBP1, ANXA4, TRAK2, CDK2AP2, B4GALT1, HTATIP2, FGG, UBASH3A, TFG, PDIA5, IL21, PLK3, COPS8, ACYP2,
MUC5AC, RWDD2B, ICOS, GTF3C3, TALDO1, IER5, CYTH3, IFT22, MED28, STAMBP, SIGMAR1, AHR, APOH, CBS, UGP2, G0S2, ARF5, CNKSR1, CYBRD1, METTL5, PCK2, PDIA4, HOXC13, XBP1, POMZP3,
FDFT1, PSAT1, PGCKA1, VTN, GLRX2, MUC5B, CCL21, CR1, SLC9D1, GTF2H5, PSMD13, DOK4, MKRN3, GLRX, FGB, ABCC3, RRAS, TSPAN1, PPID, LSM4, BOLA1, TJP3, DGUOK, HSPB7, FGF21,
FGA, OR1F2P

Decreased expression (252):
GIPC2 KIF20A UGT2A3 KIF20B CCNF ADGRL2 KIF15 C2CD5 NSUN5P1 FOXM1 NYX KIF11 XKR8 GINS3 TRHDE VAMP1 UNG CENPE EPB41L3 GLYAT PARP8 HJURP GTSE1 PDGFD TLK2
BLM ADAM23 ARHGAP11A TROAP B3GALT4 YARS2 VGLL4 SRSF5 ARVCF ADH6 FEM1B KCTD3 CENPF DALRD3 CLPX TOP2A KIF23 SATB1 CCHCR1 KIF18B L1TD1 MYO9A TUBB4B PRUNE2 KHDRBS3
SDHA AURKA NOX1 ANGPTL4 NSUN5 ERCC6L UBE2L3 TEX15 GPR153 KIAA1614 BPTF PRDM4 SLC17A1 SRSF6 ACE2 DDX5 PNISR GSTZ1 SENP5 ICE1 PGLYRP1 JPH2 SIGLEC1 SPOCK1 LUC7L3
AOAH PRDM14 MVB12B RHOT2 TLR3 RNASE3 ACO2 AAR2 NANOG CEP55 KIF4A SCO2 NKG7 ZW10 PPT1 TMEM35A CD160 TDRD7 LPCAT1 MUC3A BRD8 CDC25C DDX17 RIC8B RNF128
CRHR1 TUG1 SATB2 CIT GDPD5 ECHDC2 ZMIZ1 NCAPG2 CHAF1A PIN1 TBK1 URB2 SPAG5 NAT2 BHMT SCN11A MYRIP PARM1 RPRM GSPT2 ATOH1 CCSER2 MSH6 NOX4 MATK
KHK PIAS4 NEMP1 M6PR PBLD TENM1 KCNK12 SRGAP3 CCDC71 DGCR8 TXN2 ERBB2 TERF1 NR5A1 ATP11A NR1I2 HELLS CDC23 SAP30L ATP5F1B PPP2R5E COL4A1 MC2R PRL SYNRG
NUDT7 SLC13A1 NDN LRRC19 CLTCL1 MAPK10 SPATA6 ZIC3 CEP43 LARS1 NPTX2 TAF4 PPP2R2B NDC80 CDCA8 PAXBP1 NACA4P HYAL2 GAL3ST4 METTL17 CREBL2 WBP11 TMEM115 CDC27 SNTB2
SUOX GBA3 EPHB4 EFHD2 TARP MOGAT2 SLC6A8 HMG20B SLC2A4 UBE3A TAF5 BUB1 SKP2 NDUFAF7 MINDY1 NRDE2 ZNF573 SLC22A2 PCDHGC3 HAO2 FCER1G RNF186 KPNA2 AASS SUPT16H
ATXN7L3B DEFA5 PLAG1 CDH4 MYBL1 SFI1 NOL11 TENT4A PANX1 DNMT3B RPS28 HOXA4 KLRK1 ZFC3H1 TRIM52 TNMD CHST10 NLGN1 LMNB1 KIR3DL1 CTSW PSIP1 SSTR3 CERK SLC16A2
FBXO5 CYTH4 DSN1 ORC1 FASLG ERGIC2 RBFOX2 SLC12A2 RAPGEF5 DMXL1 KIAA0319L CDK19 RAB22A ZGPAT FOXH1 PIMREG SS18L1 ZNF302 FAM120C FZD4 AP2M1 SLC6A12 TTC38 DKFZP586I1420 ALDH7A1
BRME1 TYW1

Gene set: BRD-K14233531
